Set: BRD-K11826883
Species: Homo sapiens
Database: Harmonizome dataset LINCS L1000 CMAP Chemical Perturbation Consensus Signatures
Set type: small molecule perturbation
Association: gene-small molecule associations by differential expression of gene following small molecule perturbation
Measurement: gene expression by L1000 assay

Increased expression (9):
LSM5, EPHB2, PGAM1, IKBKE, FANCC, RPGRIP1, MAP7, ADAM10, CCDC85C

Decreased expression (6):
NFATC3 LINC02249 CANT1 USP7 TSPAN8 CIAO3
